CRCGN008_HEPG2_24H:C11
Homo sapiens, Harmonizome dataset Carcinogenome Chemical Perturbation Carcinogenicity Signatures

1,1,1-trichloroethane, technical grade 2.44 um perturbation at 24 h in HEPG2 (Carcinogenome)

Set type: small molecule perturbation
Association: gene-small molecule perturbation associations by differential expression of gene following small molecule perturbation
Measurement: gene expression by L1000 assay

Increased expression (263):
P4HTM, TAC4, MOK, DYRK3, NANOS3, MLLT11, MAMLD1, MCOLN1, ADRB2, E2F2, ALDOC, PRAF2, MYLK, HERC6, BACE2, ATP11B, INPP4B, HOXA10, TICAM1, SNAP25, EPHB2, RPP38, ADGRE5, SSBP2, CHN1,
IKZF1, STXBP2, ABCC5, EVL, KCNK1, ST3GAL5, CDPF1, NOL3, CASP2, GATA3, CDCA4, CCL2, CTNNA3, LILRA5, H2BC12, SRC, CELA3A, CDC45, ADPRH, IKBKE, NFKBIE, OAS2, CCN4, MAP7, LILRB1,
HLA-DRA, RAB3D, IFI27, CYCS, PLSCR1, KCNJ9, RSAD2, SATB1, AXIN1, ADGRE1, ACTL7A, GLRA2, HBE1, HPN, PKN1, SERPINA6, CD3E, LOXL1, CXCR1, CTRB2, KCNC1, TLR4, CD1D, CELA3B, HOXC8,
FFAR2, GPER1, P2RY6, RENBP, TBP, CCNF, OVOL1, CISH, SLC24A4, DOK3, ITGB6, RHOB, GSTM2, CDKL2, LSP1, DCHS2, TNFSF8, RNPEPL1, PLXNC1, TBPL1, CEACAM4, CARTPT, MFSD6, STIM1, PRSS23,
SLC5A2, BAX, CD180, SLC44A4, CSK, PRAMEF26, ITK, NFATC4, ERCC4, INPP4A, SIGLEC1, MAP3K13, OR2F1, CLDN10, SLC22A14, SOCS1, OAS1, GLI3, PIK3CG, PICALM, FNDC11, HOXA11, GJD2, LILRB2, UTRN,
CCR1, ADM2, GNAQ, GDF3, CASP10, KEL, CATSPERG, SSX5, CBX2, SYN1, TRAF6, PARM1, FAM131A, ATP1A3, SERPINI2, PRRG2, RTP4, PLA2G2D, POC1B-GALNT4, H2AP, SIRT6, GABRB2, SPAG16, CASP5, ZBTB7B,
PCDHGA5, SMARCD2, PRSS58, PTPRD, H1-0, NYX, GIMAP4, STAT4, DHX58, MSL1, SIRPG, SOX21, CD244, GATA1, PKD2L1, MED31, PLAGL1, SCN8A, TNNC1, ATP10A, PCDHB13, MAP3K10, GARRE1, ACTL7B, APBB2,
SLC8A1, CHRM4, BPY2B, NBPF19, CAPN5, PRDM1, AKR7A3, GUCY1B1, ARHGEF11, TOM1L2, LILRB5, FUT6, ATP6V1B2, PAX1, SYNGR4, PCDHB3, HRH2, MFN1, PIK3R5, H2AC7, TRIM21, TFEC, MS4A5, LOC102724023, SDC3,
NXPH3, CTRC, HOXB1, DENND1C, BAZ2B, CXCL12, TRHR, FTCD, KCNH4, TRPC7, FOXO3, PARP3, GABBR2, LRRK1, CYP2F1, FBXL7, RASSF9, CDX4, KCNJ6, CCDC6, ACVRL1, IGSF6, LSM14B, PNLIP, PRR5L,
KCNE4, TSPYL1, VENTX, SENP7, FPR3, SIGLEC9, NOS1AP, PDCD1LG2, MC4R, GABRG2, NEK4, SORT1, PRRG3, CCDC70, SLC43A3, GABRA1, CHST4, PLEKHA6, NINJ2, SMAD1, SHC2, KLRG1, TEX28, BAMBI, CDON,
LRRC15, CXCL1, FAM124B, FURIN, ZSCAN32, CHRNB2, IFIT1, GJB1, CCKAR, RBMS3, TSPO2, FBXO34, POM121L2

Decreased expression (117):
- PCNA (proliferating cell nuclear antigen)
- BLCAP (BLCAP apoptosis inducing factor)
- CCDC86 (coiled-coil domain containing 86)
- TUBB6 (tubulin beta 6 class V)
- ADI1 (acireductone dioxygenase 1)
- TCTN1 (tectonic family member 1)
- FABP5 (fatty acid binding protein 5)
- PSMD10 (proteasome 26S subunit, non-ATPase 10)
- SUPV3L1 (Suv3 like RNA helicase)
- PRR7 (proline rich 7, synaptic)
- CASP7 (caspase 7)
- CCNB2 (cyclin B2)
- STMN1 (stathmin 1)
- CCNB1 (cyclin B1)
- CARMIL1 (capping protein regulator and myosin 1 linker 1)
- VDAC1 (voltage dependent anion channel 1)
- DSG2 (desmoglein 2)
- YME1L1 (YME1 like 1 ATPase)
- PSMB8 (proteasome 20S subunit beta 8)
- GET1 (guided entry of tail-anchored proteins factor 1)
- FOS (Fos proto-oncogene, AP-1 transcription factor subunit)
- ZW10 (zw10 kinetochore protein)
- TBC1D10C (TBC1 domain family member 10C)
- PEX11A (peroxisomal biogenesis factor 11 alpha)
- NVL (nuclear VCP like)
- TIMM8A (translocase of inner mitochondrial membrane 8A)
- DHRS7 (dehydrogenase/reductase 7)
- OXA1L (OXA1L mitochondrial inner membrane insertase)
- ICAM3 (intercellular adhesion molecule 3)
- B4GALT7 (beta-1,4-galactosyltransferase 7)
- CLTB (clathrin light chain B)
- FAM169A (family with sequence similarity 169 member A)
- VSIG2 (V-set and immunoglobulin domain containing 2)
- DFFB (DNA fragmentation factor subunit beta)
- PIH1D1 (PIH1 domain containing 1)
- CCP110 (centriolar coiled-coil protein 110)
- TMEM254 (transmembrane protein 254)
- SLC7A5 (solute carrier family 7 member 5)
- SAC3D1 (SAC3 domain containing 1)
- SF3A3 (splicing factor 3a subunit 3)
- SREK1IP1 (SREK1 interacting protein 1)
- IQCC (IQ motif containing C)
- RNPEP (arginyl aminopeptidase)
- CHEK1 (checkpoint kinase 1)
- CD320 (CD320 molecule)
- MYOT (myotilin)
- TNNC2 (troponin C2, fast skeletal type)
- RPS5 (ribosomal protein S5)
- FCHO1 (FCH and mu domain containing endocytic adaptor 1)
- PPP2CA (protein phosphatase 2 catalytic subunit alpha)
- IDE (insulin degrading enzyme)
- CHIC2 (cysteine rich hydrophobic domain 2)
- FKBP14 (FKBP prolyl isomerase 14)
- AZGP1 (alpha-2-glycoprotein 1, zinc-binding)
- POLH (DNA polymerase eta)
- DIRAS3 (DIRAS family GTPase 3)
- RIPK4 (receptor interacting serine/threonine kinase 4)
- CEP76 (centrosomal protein 76)
- TBX2 (T-box transcription factor 2)
- C2CD2 (C2 calcium dependent domain containing 2)
- RFC2 (replication factor C subunit 2)
- TCEA2 (transcription elongation factor A2)
- ACTA1 (actin alpha 1, skeletal muscle)
- MCM6 (minichromosome maintenance complex component 6)
- ETHE1 (ETHE1 persulfide dioxygenase)
- ABHD6 (abhydrolase domain containing 6, acylglycerol lipase)
- HTRA1 (HtrA serine peptidase 1)
- CDK6 (cyclin dependent kinase 6)
- ABHD4 (abhydrolase domain containing 4, N-acyl phospholipase B)
- MYBPC1 (myosin binding protein C1)
- YTHDF1 (YTH N6-methyladenosine RNA binding protein F1)
- MAVS (mitochondrial antiviral signaling protein)
- MTPAP (mitochondrial poly(A) polymerase)
- PPIE (peptidylprolyl isomerase E)
- AKIP1 (A-kinase interacting protein 1)
- KLF5 (KLF transcription factor 5)
- CDC25B (cell division cycle 25B)
- HOOK2 (hook microtubule tethering protein 2)
- BMP4 (bone morphogenetic protein 4)
- ZFP69B (ZFP69 zinc finger protein B)
- PTOV1 (PTOV1 extended AT-hook containing adaptor protein)
- TOM1L1 (target of myb1 like 1 membrane trafficking protein)
- ATP2A1 (ATPase sarcoplasmic/endoplasmic reticulum Ca2+ transporting 1)
- ZNF219 (zinc finger protein 219)
- USP48 (ubiquitin specific peptidase 48)
- ROM1 (retinal outer segment membrane protein 1)
- BTAF1 (B-TFIID TATA-box binding protein associated factor 1)
- MYH2 (myosin heavy chain 2)
- PNKP (polynucleotide kinase 3'-phosphatase)
- COBL (cordon-bleu WH2 repeat protein)
- APMAP (adipocyte plasma membrane associated protein)
- GMPPA (GDP-mannose pyrophosphorylase A)
- NFIL3 (nuclear factor, interleukin 3 regulated)
- TIPIN (TIMELESS interacting protein)
- CDKN2B (cyclin dependent kinase inhibitor 2B)
- ATP1A2 (ATPase Na+/K+ transporting subunit alpha 2)
- COTL1 (coactosin like F-actin binding protein 1)
- LSM6 (LSM6 homolog, U6 small nuclear RNA and mRNA degradation associated)
- PERP (p53 apoptosis effector related to PMP22)
- MOSPD1 (motile sperm domain containing 1)
- MAN2B1 (mannosidase alpha class 2B member 1)
- DNAJC9 (DnaJ heat shock protein family (Hsp40) member C9)
- JAG1 (jagged canonical Notch ligand 1)
- CCDC85B (coiled-coil domain containing 85B)
- FABP2 (fatty acid binding protein 2)
- THAP10 (THAP domain containing 10)
- POLR3B (RNA polymerase III subunit B)
- ST6GALNAC2 (ST6 N-acetylgalactosaminide alpha-2,6-sialyltransferase 2)
- GRN (granulin precursor)
- ACOD1 (aconitate decarboxylase 1)
- CCNB1IP1 (cyclin B1 interacting protein 1)
- ASCC1 (activating signal cointegrator 1 complex subunit 1)
- EIF3L (eukaryotic translation initiation factor 3 subunit L)
- BORCS8 (BLOC-1 related complex subunit 8)
- ANXA8L1 (annexin A8 like 1)
- MICAL1 (microtubule associated monooxygenase, calponin and LIM domain containing 1)
- DSPP (dentin sialophosphoprotein)
